Gene list: GSE201454_1_v_4_ftcd_mouse
Species: Mus musculus (genes given as human orthologs)
Database: Harmonizome dataset RummaGEO Gene Perturbation Signatures
Description: den12wt wildtype den12 liver nontumourous tissues wt den time month 12 vs den12lko n liver specific ftcd knockout den12 nontumourous tissues den time month 12 (RummaGEO, )
Study: GSE201454
Link: https://rummageo.com/term-search?q=GSE201454
Set type: gene perturbation
Association: gene-gene perturbation associations by differential expression of genes across RNA-seq samples from NCBI GEO
Measurement: gene expression by RNA-seq

Increased expression (55):
- PHLDA2 (pleckstrin homology like domain family A member 2)
- CIB3 (calcium and integrin binding family member 3)
- LPL (lipoprotein lipase)
- NRXN1 (neurexin 1)
- FKBP11 (FKBP prolyl isomerase 11)
- MPIG6B (megakaryocyte and platelet inhibitory receptor G6b)
- NRG1 (neuregulin 1)
- CCDC148 (coiled-coil domain containing 148)
- CLDN1 (claudin 1)
- SMPD3 (sphingomyelin phosphodiesterase 3)
- FST (follistatin)
- ZFP57 (ZFP57 zinc finger protein)
- B4GALT6 (beta-1,4-galactosyltransferase 6)
- PAXBP1 (PAX3 and PAX7 binding protein 1)
- PRPF39 (pre-mRNA processing factor 39)
- MS4A14 (membrane spanning 4-domains A14)
- PDGFA (platelet derived growth factor subunit A)
- CEP85 (centrosomal protein 85)
- HSBP1L1 (heat shock factor binding protein 1 like 1)
- FZR1 (fizzy and cell division cycle 20 related 1)
- ADRB3 (adrenoceptor beta 3)
- CACNA1D (calcium voltage-gated channel subunit alpha1 D)
- MBIP (MAP3K12 binding inhibitory protein 1)
- MPHOSPH10 (M-phase phosphoprotein 10)
- TCEAL8 (transcription elongation factor A like 8)
- SLC51A (solute carrier family 51 member A)
- ZCCHC7 (zinc finger CCHC-type containing 7)
- VSIG2 (V-set and immunoglobulin domain containing 2)
- KCNA2 (potassium voltage-gated channel subfamily A member 2)
- CCDC34 (coiled-coil domain containing 34)
- INHBA (inhibin subunit beta A)
- SAXO2 (stabilizer of axonemal microtubules 2)
- TBC1D21 (TBC1 domain family member 21)
- CAPN8 (calpain 8)
- ZC3H7A (zinc finger CCCH-type containing 7A)
- PFDN4 (prefoldin subunit 4)
- SACK1A (scaffolding CK1 anchoring protein A)
- HDAC2 (histone deacetylase 2)
- RLIG1 (RNA 5'-phosphate and 3'-OH ligase 1)
- SMIM33 (small integral membrane protein 33)
- CNTNAP5 (contactin associated protein family member 5)
- UGDH (UDP-glucose 6-dehydrogenase)
- ULK4 (unc-51 like kinase 4)
- GIPC2 (GIPC PDZ domain containing family member 2)
- ODAD4 (outer dynein arm docking complex subunit 4)
- FABP4 (fatty acid binding protein 4)
- PLS1 (plastin 1)
- CAV2 (caveolin 2)
- HIGD1B (HIG1 hypoxia inducible domain family member 1B)
- ZNF182 (zinc finger protein 182)
- CHKA (choline kinase alpha)
- IHH (Indian hedgehog signaling molecule)
- MYEF2 (myelin expression factor 2)
- PEG10 (paternally expressed 10)
- CCDC120 (coiled-coil domain containing 120)

Decreased expression (117):
A1BG ABCB6 ABHD14B ACAA1 ACAA2 ACADS ACADVL ACOT11 ACSF3 ADH1C AFMID AGMAT AGXT AIMP2 AKR7A2 ALDH1L1 ATP5F1A ATP5F1B ATP5MC3 BPHL CA5A CBS CDC37 CISD1 COPS6
COQ9 CRAT CRHR2 CRYZ DCAF11 DDRGK1 DECR1 DPYS ECH1 ECHS1 ECI2 EEF2 EHHADH EMC10 FBP1 FCGRT G0S2 GAS1 GCAT GCDH GCHFR GGA2 GOT2 GPT GPX1
GRHPR GRID1 GRPEL1 GSTK1 GSTZ1 GUCY2C HAL HAO2 HBP1 HDAC11 HGD HMGCL HNF1A IDH2 IGFBP5 IVD KHDRBS3 KLC4 KYAT3 MDH2 MECR MIF4GD MIPEP MMD2 MYOC
NDRG2 NDUFS2 NDUFV1 NR0B2 OAZ1 PAPSS2 PAQR3 PC PCCB PCYT1A PDF PDZK1 PECR PEX6 PGM1 PLIN2 PPP1CA QDPR RAB1B RAB38 RAD23A RAD51B RETSAT RTCB SAMM50
SARDH SDF4 SHISA8 SLC25A47 SLC28A1 SNRPC SORD SPTBN2 SUOX TACR1 TGFBRAP1 TM7SF2 TPI1 TSTD2 TUFM TYMP UBE2V1
